Organism: Homo sapiens
Source: Harmonizome dataset NIBR DRUG-seq U2OS MoA Box Gene Expression Profiles
Set type: drug perturbation
Association: gene-drug perturbation associations by differential expression of gene following drug perturbation
Measurement: gene expression by RNA-seq

Increased expression (4):
RPS15A UQCRQ RPS23 FAU

Decreased expression (4):
- RPS7 (ribosomal protein S7)
- TGFB1 (transforming growth factor beta 1)
- CTNNBIP1 (catenin beta interacting protein 1)
- CHST14 (carbohydrate sulfotransferase 14)

Gene list: CB-45-VH79_0.01uM
Dose=0.01uM (Novartis)
